Organism: Mus musculus
Source: Enrichr library RummaGEO DrugPerturbations 2025
Set type: genes differentially expressed after treatment with a drug or compound
Resource: https://rummageo.com/

Up-regulated or higher (950):
Ccnf, Tnfaip8l1, Itgb2, Garre1, Dlgap5, Melk, Tnfrsf1a, Etv3, Ikzf1, Ncapd2, Laptm5, Mybl1, Gnai2, B4galt5, Col4a3, Capzb, Wnt7a, Il1rn, Plscr3, H3c13, Tmem19, Marchf1, Rab8b, Frrs1, Tcf19,
Tcirg1, Cd63, Tnfrsf11b, Ak1, Mcam, Map2, Actg1, Cpxm1, Pilra, Got2, Itga2, Tlr2, Fbxw10, Fcer1g, Ctps1, Pla1a, Cyth4, Cd1d1, Mtnr1b, Capg, Gyg1, Tbc1d2, Pld4, Lgals9, Dpp7,
Rac2, Ezh2, Efemp2, Adgre1, C1qc, Nup210, Clic1, Ccnd2, Atp6v0d2, B3gnt7, Susd3, Tap1, Cdca2, Ctsd, Ckap2, H2ac4, Tnfsf8, B3gnt3, Surf4, Ctsh, Pld3, Armcx4, Zfp46, Ctsz, Arpc2,
Rnf213, Fgf2, Tgfbr2, Hexa, Ugcg, Slc7a5, Ccbe1, Cx3cr1, Ifit2, Col12a1, Ier3, Cd38, Sparc, Gimap8, Rgs19, Isg15, Kif11, Fam78a, Gna15, Irf9, Plin2, Cdkn1a, C3ar1, Rnh1, Tnc,
Aif1, Ect2, Tpx2, Sdcbp, Pde1b, Aldh18a1, Glipr2, Abcc4, Ptger3, Ninj1, Inhba, Cd248, Col6a3, Tubb4a, Havcr2, Mmp14, Tmem176a, Parp9, Aspm, Lrp1, Shisa5, Snx20, Mki67, Dock11, Itgal,
Fmnl1, Nxpe4, Ifngr2, Nlrc3, Myo1f, Fjx1, Rps7, Alox5ap, Irf8, Stat1, Arhgap11a, Cldn4, Fzd1, Abcb1b, Lyn, Manba, Ms4a14, Ncf1, Ptger4, Litaf, Adam19, Kif18b, Sema6b, Man2b1, Prkcb,
Cdh11, Chl1, Scml4, Rnf149, Dab2, Igf2bp1, Prox1, Nabp1, Septin11, Krt6a, Zmat3, Alk, Trem2, Bmper, Rigi, Pfkp, Ncapg2, Vav1, Snx5, Itm2c, Nt5e, Haspin, Cep55, Lsp1, Cd80,
Ttyh2, Sgk1, Itga3, Npc2, Kif23, Cap1, Mmp25, Itgam, Mob3a, Piezo1, Mreg, Csmd1, Flt3, Gnpda1, Neil3, Slc49a3, Slc15a3, Mx1, Cd72, Picalm, Klhdc8a, Slc44a2, Ttf2, Ly86, Gng11,
Lrrc8c, Msrb1, Plk1, Clec7a, Sh3kbp1, Hpgds, Kif26b, Ildr2, Arhgap15, Atp6v1b2, Tasl, Spry4, KIF4A, B2m, Samhd1, Ptafr, C1qtnf6, Tgif1, Gimap4, Tmem156, Slc35f6, Mex3a, Neurl3, Tgfbr1, Hspg2,
Tnfrsf10b, Golga7, Ccr7, Slc8a1, Chsy3, Myo1g, Abhd12, Igfbp7, B3gnt5, Sgpl1, Nckap1l, Pim1, Hvcn1, Rhoc, Tspan8, Zc3h12d, Irf7, Fn1, Pik3r5, Nedd9, Sirpa, Sh2d2a, Gdf15, Plxnc1, Ccne1,
Fnip2, Lgals3bp, Sh3bp2, Ncf4, Cd274, Il4ra, Hcls1, Pou2af1, Ptgir, Shkbp1, Sting1, Insyn2b, Fgd3, Wsb1, H1f5, Mfge8, Ptges, Podxl, Tbxas1, Enc1, Cfl1, Axl, Marchf3, Rassf2, Abcg1,
Sh3pxd2b, Loxl1, Cr2, Sox4, Kcnab2, Vcan, Ifi30, Kntc1, Cybb, Adamts4, Aoah, Cd276, Ccl2, Icos, Ackr3, Efhd2, Plcl2, Cenpn, Apoe, Snn, Ackr1, Hivep3, Cldn18, Tifab, Phlda1,
Arl4c, Prag1, Elovl1, Chaf1b, Dcstamp, Il18rap, Thbs2, Trps1, Ncf2, F2r, Ifnar1, Itk, Mapk6, Spi1, Rnf150, Cthrc1, Rab3il1, Fbn1, Col1a1, Atad5, Arpc1b, Col24a1, Parvg, HLA-DMA, Ulbp1,
Mmp19, Galns, Gatm, Dgkk, Cdkn2b, Col8a1, Emcn, Cers6, Anxa3, Ndnf, Zmynd15, Plcg2, Lacc1, Nfatc2, Lpcat2, Herc6, Cenpa, Cfp, P3h1, Coro1b, Dpysl3, Cd3e, Mvd, Col1a2, Slamf9,
Tor1aip2, Lipa, Cemip, Lims1, Msr1, Dock10, F7, S1pr3, Cd74, Slc20a1, Bgn, Fam110d, Anxa5, Cxcl16, Slc41a2, Adam15, Pappa2, Dck, Zeb2, Lrp2, Itgb6, Tubb3, Socs3, Bcl3, Fam20c,
Epha4, Cyp7b1, Il1r1, Slc7a8, Lat2, Camk1d, Ldlr, S100a6, Nlgn2, Rnd3, Nfkbie, Prune2, Gpr176, Hif1a, Epsti1, Ostm1, Ctsc, Tifa, Celf5, Dclk1, Skap2, Ptpro, Ucp2, Scamp5, Selp, Otulinl,
Cstb, Myo5a, Fuca1, Ubash3b, Ripor2, Stard4, Slc27a6, Syk, Ttc39b, Slc19a2, Pdcd1lg2, Plekho2, Lhfpl2, Spock2, Apbb1ip, Rhog, Bcl11a, Anxa1, Irf5, Nav1, Ccna2, Cd200r1, Actb, Mms22l, Col4a1,
Fermt3, Pidd1, Tfec, Slc39a14, Psmd8, H2az1, Oas3, Pdzrn3, Clcn5, Themis2, Edem1, Frzb, Lama1, Krt18, Igfbp2, Fam111a, Tlr3, Robo2, Top2a, Disp2, Nrep, Ager, Adcy7, Elk3, Cerk,
Cdc42, Pax5, Malt1, Nrcam, Muc4, Tcf7l2, Ext1, Tmsb10, Krt7, Ticrr, Tnfrsf1b, Rap2b, Sdc3, Mthfd2, Ptgs1, Hexb, H2ax, Bhlhe40, Pmaip1, Sash3, Sardh, Lox, Mmp8, Evi2b, Ccr2,
Nlrc5, Irag2, Itgav, Siglec1, Ccng1, Arhgdib, Fst, Cd300a, Rab31, Coro1a, Cmtm3, Tmem229b, Atp1a3, Ptpn22, Dock2, Rasal3, Plac8, Olr1, Dennd4a, Diaph3, Ggta1, Sla, Rsad2, Tnip3, Fscn1,
Sh3bgrl3, IFI27L2, Ikzf3, Ipcef1, Dglucy, Zfp385a, Naaa, Vim, Tlr9, Ctla4, Rhoh, Casp3, Unc93b1, Ctsa, Lamb3, Sparcl1, Pik3ap1, Cd8a, Tnfrsf12a, Rad18, Kif15, Anxa2, Slc36a2, Slc29a3, Marcksl1,
Cd48, Sell, Rab32, Msn, Il2rg, Ltb, Scube1, Mrc1, Tspan32, Psrc1, Atg9b, Lcp2, Basp1, Mmp13, Tnf, Gla, Tnfrsf13b, Fmn1, Zfp618, Hmgcr, E2f8, Btk, B4galt6, Tuba1c, Rab11fip5,
Etv6, Il2rb, Wdfy4, Lrp8, Fcrl2, Ptpn7, Clmp, Myof, Pik3cg, Lcp1, Arpc4, Plk2, Osbpl8, P4ha3, Ube2c, Actr3, Hpse, Cd84, Tmsb4x, Stk17b, Ch25h, Ms4a7, Zfp365, Mgp, Hbegf,
Cyp51, Syt12, Rel, Rbm44, Rgs16, Slamf7, Col5a3, Arap2, Klhl6, Brip1, Ppp1r9b, Trpv2, Haao, Acox3, Sesn3, Hmox1, Itgb5, Tacc3, Cdca3, Crlf1, Naglu, E2f1, Iqgap3, Atp6v0c, Birc2,
Ciita, Rab7b, Mest, Shisa4, Kcnh1, Uck2, H3c1, Slc40a1, Coro1c, Sema4a, Fgr, Mafb, Nmnat2, Spdl1, Syngr2, Ddias, Ereg, Tgfbi, Bst1, Plekhb2, Spink4, Rrm2, Csf1r, Erln, Nrros,
Arhgap19, Pdpn, Cd180, Knl1, Serpine2, Btla, Prc1, Scarb1, Lgals1, Atp8b4, Stat4, Apobec1, Lrg1, Serpine1, Mis18bp1, Etv4, Rexo2, Cd52, Hsd17b7, Apoc2, Dusp6, Psmb9, Ptprc, Kctd12, Slit2,
Tgm1, Ahnak2, Lamc2, Elf4, Sesn2, Helz2, C5ar1, Fstl1, Spc25, Osm, Olfm1, Kif20b, Postn, Cenpe, Kmo, Tmem106a, Tnfaip2, Dennd4b, Tacstd2, Gpr132, H1f2, Sema4d, Emilin2, Arhgdia, Phlda3,
Atp6v0a1, Gpr65, P2ry6, Pole, Hk3, Cenpf, Chst5, Thy1, Ntrk2, Lrp12, Ltbp3, Tm4sf5, St6galnac3, Apaf1, Cxcl13, Cd68, Tgfb2, Pla2g15, Ppic, Cd34, Armcx2, Tmem37, Mdfic, Col4a2, Mcm10,
Smc2, Srxn1, Tmem176b, Dok2, Ndst1, Wnt10a, Sbno2, Adap1, Gusb, Tinagl1, Ctsb, Lgals3, H1f1, Mef2c, Man2a2, Runx2, Cnn2, Gas7, Rubcnl, S100a4, Gda, Psd4, Mcm2, Vstm4, Mrc2,
Ccn4, Ralb, Slc11a1, Grn, Ptpn1, Slamf6, Tbc1d10c, Nkx3-1, Pamr1, St3gal1, Extl3, Cxcl12, Scn3b, Tnfaip3, Pla2g7, Prex1, Ppfia4, Cd96, Il21r, Slco2a1, Arhgap30, Itgax, Zfp703, S100a14, FCGR1A,
Mcm3, Pdyn, Adamts12, Nog, Lrrn2, Plau, Mctp1, Icam1, Cish, Igf1, Parp14, Galnt1, Igf2r, Nfam1, Emilin1, Timp1, Id2, C1qb, Cacna1d, Clu, Troap, Susd6, Sfrp1, Spns2, Brinp1,
Hip1, Pip4k2a, Lcn2, Tlr8, Fat1, Il17ra, Rcan1, Aurkb, Nos2, Cxcr3, Psmb8, Arpc5, Ccl17, Mmp12, Vmp1, Nusap1, Cyrib, Tnfrsf8, Ccnd1, Fxyd5, Cotl1, Lck, Psap, Thbs1, Kpna2,
Lpxn, Mapkapk3, S1pr2, Ckap4, Tmem86a, Gas2l3, Pnpla7, Cdc25c, Tyrobp, Glp2r, Ptk2b, Lbh, Col5a2, Cd44, Sdk2, Furin, Cd6, Lif, Ccdc80, Necap2, Plcxd2, Acp2, Cd79a, Col5a1, Cd83,
Gpnmb, Ptpn6, Ets1, Mfsd12, Ly9, Csf2rb, Tm6sf1, Acp5, Cd300lb, Pfn1, Col3a1, Espl1, Cfb, Cndp2, Tgfb1, Fndc3b, Cd86, Mcm5, Glrx, Tnfrsf9, Gapdh, Itgae, Knstrn, Spp1, Megf10,
Kynu, Wdr1, Mmp2, Plxnd1, Slc16a6, Ptger2, Serinc2, Rassf5, Pbk, Fkbp10, Hck, Bcl11b, Tram2, Jak2, Il2ra, Ccl22, Exoc4, Adam9, Cep192, Arfgef3, Plbd1, Rasgrp1, Nid1, Tank, Cilp,
Pdgfrb, Slc35f2, Ptpre, Gcnt1, Hcn1, Clec5a, Itga4, Syn2, Daglb, Nek6, Sacs, Cxcl9, Gpx1, Lrrc15, Runx3, Il1rl2, Tpm4, Ccnb1, Racgap1, Anln, Lpl, Grap2, Il10ra, Ctss, Cd151,
Slc25a45, Piezo2, Gns, Jpt1, Ms4a2, Septin9, Foxm1, Dspp, Lgmn, Lrrc59, Colgalt1, Gja4, C1qa, Col18a1, Jchain, Rassf4, Uhrf1, Ncapg, Cacnb3, Arhgef7, Irf4, Ly6e, Slc26a4, Ddhd1, Esyt1,
Pik3r3, Slc37a2, Plek, Lax1, Bmp2k, Pdlim1, HLA-DQA1, Dusp5, Selplg, Tapbp, Unc5b, Golm1, Eda2r, Gtse1, Mfap5, Adar, Aim2, Thbs4, Nrp2, Pmepa1, Cd300lf, Egr2, Fabp5, Jak1

Down-regulated or lower (923):
Abcc3, Ace2, Acsf2, Acsl1, Acsl3, Acsm1, Acss1, Acss2, Actc1, Adam22, Adam28, Adam33, Adamts5, Adcy5, Adcy9, Adcyap1r1, Adgb, Adgrv1, Adh7, Adhfe1, Adrb1, Afap1l1, Afdn, Agbl2, Agbl5,
Agmo, Ak7, Ak9, Akap14, Akap9, Alas1, Alcam, Aldh2, Aldh3a1, Aldh3b1, Aldh5a1, Aldh6a1, Mak, Als2cl, Amigo1, Ank3, Ankfn1, Ankmy1, Ankrd33b, Ankrd42, Ankrd45, Ankrd65, Ankrd66, Anks1, Anp32a,
Aox1, Appl2, Por, Arglu1, Arhgap44, Arhgdig, Arhgef12, Arhgef28, Arhgef38, Arl13b, Arl3, Armc2, Armc3, Armh1, Arvcf, Asb14, Ascc2, Atp13a3, Atp1b1, Atp2b2, Atp2c2, Atp6v1b1, Atp6v1c2, Atp7b, Atxn7,
Auts2, Aven, Bbof1, Bbs9, Bcan, Bcl7a, Bcl9l, Bclaf1, Bex2, Bik, Bmpr1b, Bmx, Bnipl, Bspry, Btbd8, Cables1, Cacnb1, Cadps2, Calcoco1, Calml4, Camk2n1, Cant1, Carmil1, Casz1, Catip,
Cbs, Cbx7, Cc2d2a, Ccdc13, Ccdc146, Ccdc150, Ccdc154, Ccdc157, Ccdc17, Ccdc170, Ccdc171, Ccdc180, Ccdc181, Ccdc187, Ccdc191, Ccdc24, Ccdc30, Ccdc39, Ccdc40, Ccdc57, Ccdc60, Ccdc61, Ccdc81, Ccdc85c, Ccdc88c,
Cckar, Ccl28, Ccn3, Ccna1, Ccp110, Ccpg1, Ccser1, Cd24a, Cdc14a, Cdc42ep3, Cdhr3, Cdkl2, Cdkl4, Cdkn1c, Cecr2, Celsr1, Celsr2, Cep104, Cep112, Cep126, Cep290, Cep70, Cep83, Cep89, Cetn2,
Cfap100, Cfap119, Cfap141, Cfap157, Cfap161, Cfap184, Cfap206, Cfap210, Cfap221, Cfap251, Cfap263, Cfap276, Cfap299, Cfap43, Cfap44, Cfap45, Cfap46, Cfap47, Cfap54, Cfap57, Cfap58, Cfap61, Cfap65, Cfap69, Cfap70,
Cfap73, Cfap74, Cfap77, Cfap90, Cfap91, Cfap92, Cfap96, Cfap97d2, Cfap99, Cgn, Cgnl1, Chad, Chchd10, Chd6, Chka, Chrna9, Chst8, Cibar2, Cidec, Cimap1b, Cimip2c, Cimip5, Clcn2, Cldn3, Cldn8,
Clic6, Clip2, Clxn, Cmtm8, Cnksr2, Cnst, Cntfr, Cobl, Col23a1, Col4a6, Col8a2, Colq, Cracdl, Cracr2a, Cracr2b, Crebl2, Crocc2, Cry2, Crybg2, Cspp1, Ctxn1, Cux2, Cyb5a, Cyb5rl, Cyp1b1,
CYP2F1, Cyp2s1, Cyp39a1, Cyp4b1, Cys1, D130043K22Rik, Dalrd3, Dapk1, Dapk2, Daw1, Dcdc2a, Dcxr, Ddo, Ddrgk1, Ddx5, Dedd2, DEFB129, Dennd11, Deup1, Dixdc1, Dlec1, Dlg3, Dmd, Dnaaf1, Dnaaf11,
Dnaaf19, Dnaaf3, Dnaaf4, Dnaaf8, Dnah1, Dnah10, Dnah11, Dnah12, Dnah2, Dnah3, Dnah5, Dnah6, Dnah9, Dnai1, Dnai2, Dnai3, Dnai4, Dnai7, Dnaja4, Dnajb2, Dnal1, Dnali1, Dock9, Gpt, Dpep1,
Dpy19l2, Drc1, Drc10, Drc11, Drc12, Drc2, Drc4, Drc5, Drc7, Drc8, Dspp, Dtna, Dusp18, Dync2h1, Dync2i1, Dynlrb2, Dyrk1b, Dzank1, Dzip1, Eapp, Ect2l, Efcab12, Efcab6, Efcc1, Efhb,
Efhc1, Ehf, Elapor1, Elf5, Elmod1, Elof1, Eml5, Enah, Endog, Enkur, Eno4, Entpd3, Entpd5, Epas1, Epb41, Epb41l1, Epb41l4a, Epb41l4b, Drc3, Eps8l1, Erbb2, Erbb3, Erich3, Espn, Esrp1, Esrp2,
Esrrg, Esyt3, Etfbkmt, Eva1c, Exosc7, Faah, Fads6, Faim2, Fam131a, Fam13a, Fam149a, Fam161a, Fam161b, Fam167a, Fam187a, Fam216b, Fam227a, Fam47e, Fam98c, Fank1, Fbxl13, Fbxl3, Fbxo31, Fgfr2, Fgfr3,
Fhad1, Fhdc1, Fibin, Fign, Fkbp4, Flt3l, Fmo2, Fmo3, Fn3k, Foxa1, Foxj1, Foxn4, Foxo4, Foxo6, Foxp4, Frem2, Frmpd2, Fsd1l, Fsd2, Fsip1, Gabre, Gabrp, Galnt15, Gas2l2, Gask1a,
Gdpd2, Gfra1, Gfy, Gipc2, Glis3, Glul, Gnao1, Gnaz, Gnb5, Gpam, Gpld1, Gpr155, Gpr88, Gprasp1, Gramd1b, Gramd2a, Grb7, Grhl1, Grhl2, Gria1, Grip1, Grk3, Grm4, Gsn, Gstz1,
Gtf2i, Hdac6, Hddc3, Hecw2, Hepacam, Herpud1, Hhatl, Hid1, Hmcn2, Hmgcs2, Hnf1b, Hnrnph3, Hoatz, Homer2, Hs3st6, Hs6st2, Hsp90aa1, Hspa2, Hspa4l, Hsph1, Htr1b, Hydin, Ica1, Idh2, Ift122,
Ift140, Ift172, Ift54, Ift56, Ift57, Ift81, Ift88, Igf1r, Igf2bp2, Igfbp3, Igfbp5, Igfbp6, Ikbkg, Il6ra, Inmt, Iqank1, Iqce, Iqcg, Iqch, Iqck, Irx2, Irx3, Irx5, Itih2, Itpka,
Itprid1, Jag1, Jdp2, Kank3, Kash5, Katnip, Kcna2, Kcnh3, Kcnk12, Kcnk2, Kctd8, Kdr, KIAA0825, KIAA1217, KIAA2012, Kif13a, Kif16b, Kif19a, Kif21a, Kif27, Kif6, Kif9, Kifc2, Klf15, Klf5,
Klf9, Klhdc7a, Klhl21, Klk11, Kndc1, Ky, Kyat1, Lamc3, Larp4b, Lca5, Ldhb, Ldlrad1, Lgals12, Lhb, Liat1, Limch1, Lims2, Tbx1, Lmln, Lmo7, Lmod1, Lpar3, Lpin2, Lratd2, Lrguk,
Lrig1, Lrp4, Lrrc10b, Lrrc23, Lrrc26, Lrrc36, Lrrc43, Lrrc45, Lrrc46, Lrrc56, Lrrc71, Lrrc74b, Lrrfip2, Lrriq1, Ltbp4, Luc7l3, Lurap1, Lypd2, Map1b, Map3k19, Map3k21, Map4k2, Map7, Map9, Mapk15,
Mapt, Marchf4, Pcm1, Mc3r, Mcf2l, Mcidas, Mecom, Megf6, Mgat3, Mgst1, Mib2, Mical2, Mip, Mlxipl, Mmp15, Mns1, Mob3b, Mok, Morn1, Morn3, Msi2, Mtcl1, Mturn, Mtus1, Mtus2,
Myb, Mycbpap, Mycl, Myh11, Myh7, Myh7b, Mylk4, Myo1h, Myo5c, Myom1, Myorg, Myzap, Naa16, Naaladl2, Nadk2, Nat9, Nav2, Naxd, Nckap5, Nectin4, Nedd4l, Nek1, Nek11, Nek5, Net1,
Neurl1a, Nfix, Ngef, Nherf2, Nhlrc4, Nipal3, Nkx2-1, Nme5, Nme9, Notch4, Nphp4, Npr1, Nr3c2, Nrxn2, Nudc, Odad1, Odad2, Odad3, Odad4, Odf2l, Olfml2a, Oplah, Osbpl10, Osbpl6, Otud1,
P2rx6, P4htm, Pacrg, Palmd, Pard3, Patj, Paxip1, Pcgf2, Pclo, Pcnt, Pcolce2, Pde4d, Pde8b, Pdia2, Pdlim2, Per2, Per3, Pex7, Pgbd1, Pgm2l1, Pgrmc2, Phaf1, Phf24, Phlpp1, Pi16,
Pierce1, Pigr, Pih1d2, Pir, Pitpnm3, Plcb4, Plch2, Plekhb1, Plekhd1, Plin4, Plin5, Plk5, Plpp3, Plxnb1, Pm20d2, Pnisr, Pnma1, Polr3gl, Pomgnt2, Pon1, Ppargc1a, Ppil6, Ppl, Ppp1r14a, Ppp1r14c,
Ppp1r26, Ppp1r9a, Ppp2r2b, Prdm16, Prdx5, Prkcz, Prob1, Prodh, Prom1, Prr18, Prr36, Ptgfr, Ptpn13, Ptpru, Pttg1, Pxylp1, Tns1, Pygo1, Rab11fip4, Rab36, Rab6b, RABL2B, Rac3, Rap1gap, Rarb,
Rasa2, Rasef, Rasgrf1, Rassf7, Rassf9, Rdh10, Reep6, Rfx2, Rgl3, Rgma, Rgmb, Rgs11, Rgs22, Rgs9, Rhbdd2, Rilp, Rilpl1, Rims2, Rin2, Rmdn2, Rnf186, Rnf32, Rnf8, Rorc, Rp1,
Rpgrip1l, Rph3al, Rsad1, Rsph1, Rsph14, Rsph4a, Rsph9, Rtkn2, Ruvbl2, Rwdd3, Ryr2, Saxo2, Saxo6, Scfd2, Scgb3a2, Sclt1, Scn5a, Scnn1a, Scnn1b, Scrn3, Scube3, Sdr9c7, Sec14l1, Sec14l2, Sec14l3,
Sec14l5, Sema4f, Sf3b2, Shank2, Shh, Sipa1l3, Sirt3, Six1, Six4, Slc10a5, Slc11a2, Slc16a11, Slc16a12, Slc16a7, Slc1a4, Slc1a5, Slc23a2, Slc25a10, Slc25a36, Slc25a47, Slc35e3, Slc35f3, Slc38a1, Slc44a3, Slc44a4,
Slc4a4, Slc4a5, Slc6a15, Slc7a10, Sltm, Smad6, Smarca2, Smim5, Sned1, Snrpa, Sntb1, Socs2, Sod1, Sorbs1, Sorbs3, Xdh, Sord, Sox13, Sox2, Sox6, Spag16, Spag17, Spag6, Spag8, Spata13, Spata17,
Spata18, Spata24, SPATA31F1, Spata33, Spata6l, Spef1, Spef2, Spice1, Spint2, Spmip6, Sptbn2, Srcin1, Srsf10, Ssx2ip, Stard10, Stk33, Stk36, Stmnd1, Stpg1, Strbp, Sult1a1, Svil, Swt1, Syde2, Syne1,
Syne2, Syngap1, Synm, Syt10, Syt5, Sytl2, Tacc2, Tas1r1, Tbc1d30, Tbc1d32, Tbcel, Tcea3, Tcf20, Tcp11, Tef, Tekt1, Tekt2, Tekt4, Tent5c, Tex26, Tex9, Tgfbr3, Thbs3, Thrb, Thsd4,
Tigd4, Tjp3, Tle2, Tm4sf1, Tmem107, Tmem121b, Tmem132d, Tmem212, Tmem232, Tmem94, Tmie, Tmod1, Tmprss2, Tnn, Tnnc1, Tns2, Tnxb, Tob1, Togaram2, Top1, Tox3, Tppp3, Tra2a, Trak1, Trim3,
Trim37, Trim62, Trim66, Trp73, Trpm4, Trpm6, Tsga10, Tsku, Tsnaxip1, Tspan1, Tspoap1, Tspyl4, Tst, Ttc12, Ttc16, Ttc21a, Ttc29, Ttc34, Ttc39a, Ttc6, Ttc8, Ttll10, Ttll13, Ttll3, Ttll6,
Ttll9, Tubb4b, Txlng, Txnip, Tymp, Tyro3, Ubxn10, Ubxn11, Ulk4, Unc13b, Unc79, Upk2, Ushbp1, Usp2, Usp43, Usp54, Vpreb3, Vps13a, Vtcn1, Vwa3a, Vwa3b, Wdpcp, Wdr19, Wdr27, Wdr31,
Wdr38, Wdr54, Wdr72, Wdr93, Wee1, Wfdc1, Wfdc2, Wnk4, Wnt11, Wwc1, Ythdc1, Zbbx, Zbtb16, Zc2hc1c, Zdhhc1, Zfp354b, Zfp467, Zfp704, Zkscan7, Zmynd10, ZNF23

Set: GSE154074 5 V 0 BLEOMYCIN MOUSE
Study: GSE154074
